Organism: Homo sapiens
Source: Enrichr library LINCS L1000 Chem Pert
Set type: genes differentially expressed after treatment with a drug or compound
Resource: https://clue.io/

Up-regulated or higher (105):
- AAGAB (alpha and gamma adaptin binding protein)
- ACSBG1 (acyl-CoA synthetase bubblegum family member 1)
- ACSL5 (acyl-CoA synthetase long chain family member 5)
- AFF1 (ALF transcription elongation factor 1)
- AGER (advanced glycosylation end-product specific receptor)
- ALDH6A1 (aldehyde dehydrogenase 6 family member A1)
- ALG8 (ALG8 alpha-1,3-glucosyltransferase)
- AMDHD2 (amidohydrolase domain containing 2)
- ATXN10 (ataxin 10)
- BABAM2 (BRISC and BRCA1 A complex member 2)
- BAHCC1 (BAH domain and coiled-coil containing 1)
- BCL6 (BCL6 transcription repressor)
- BRD3OS (BRD3 opposite strand)
- CALHM2 (calcium homeostasis modulator family member 2)
- CBLB (Cbl proto-oncogene B)
- CEP76 (centrosomal protein 76)
- CNOT3 (CCR4-NOT transcription complex subunit 3)
- CNOT7 (CCR4-NOT transcription complex subunit 7)
- COPS8 (COP9 signalosome subunit 8)
- CPD (carboxypeptidase D)
- CTAGE1 (cutaneous T cell lymphoma-associated antigen 1)
- CYP51A1 (cytochrome P450 family 51 subfamily A member 1)
- DDX31 (DEAD-box helicase 31)
- DECR2 (2,4-dienoyl-CoA reductase 2)
- DICER1 (dicer 1, ribonuclease III)
- DPT (dermatopontin)
- DTNB (dystrobrevin beta)
- ERG (ETS transcription factor ERG)
- ETF1 (eukaryotic translation termination factor 1)
- FERMT2 (FERM domain containing kindlin 2)
- GAPDH (glyceraldehyde-3-phosphate dehydrogenase)
- GTF2H2B (general transcription factor IIH subunit 2B (pseudogene))
- HSPA13 (heat shock protein family A (Hsp70) member 13)
- HSPG2 (heparan sulfate proteoglycan 2)
- HTR3A (5-hydroxytryptamine receptor 3A)
- HUNK (hormonally up-regulated Neu-associated kinase)
- IFI44L (interferon induced protein 44 like)
- IFT122 (intraflagellar transport 122)
- IFT81 (intraflagellar transport 81)
- IGHM (immunoglobulin heavy constant mu)
- IKZF1 (IKAROS family zinc finger 1)
- IL22RA1 (interleukin 22 receptor subunit alpha 1)
- IL27RA (interleukin 27 receptor subunit alpha)
- IMPG1 (interphotoreceptor matrix proteoglycan 1)
- ITGA2B (integrin subunit alpha 2b)
- ITGB4 (integrin subunit beta 4)
- ITGB5 (integrin subunit beta 5)
- IVD (isovaleryl-CoA dehydrogenase)
- JPT2 (Jupiter microtubule associated homolog 2)
- JUN (Jun proto-oncogene, AP-1 transcription factor subunit)
- KCND3 (potassium voltage-gated channel subfamily D member 3)
- KCNH4 (potassium voltage-gated channel subfamily H member 4)
- KCNJ1 (potassium inwardly rectifying channel subfamily J member 1)
- KCNK5 (potassium two pore domain channel subfamily K member 5)
- KCNK7 (potassium two pore domain channel subfamily K member 7)
- KIAA0319 (KIAA0319)
- KNL1 (kinetochore scaffold 1)
- LDB3 (LIM domain binding 3)
- LDOC1 (LDOC1 regulator of NFKB signaling)
- LEPR (leptin receptor)
- LGALS4 (galectin 4)
- LMX1B (LIM homeobox transcription factor 1 beta)
- LOC100508797
- MPP3 (MAGUK p55 scaffold protein 3)
- MTCL1 (microtubule crosslinking factor 1)
- MTMR1 (myotubularin related protein 1)
- NCAPD3 (non-SMC condensin II complex subunit D3)
- NOS2 (nitric oxide synthase 2)
- NPHP4 (nephrocystin 4)
- NPR2 (natriuretic peptide receptor 2)
- NPRL3 (NPR3 like, GATOR1 complex subunit)
- NR0B2 (nuclear receptor subfamily 0 group B member 2)
- PATJ (PATJ crumbs cell polarity complex component)
- PELO (pelota mRNA surveillance and ribosome rescue factor)
- PIP4K2A (phosphatidylinositol-5-phosphate 4-kinase type 2 alpha)
- PLCE1 (phospholipase C epsilon 1)
- PLXNB2 (plexin B2)
- POLR1HASP (POLR1H antisense, pseudogene)
- POU3F2 (POU class 3 homeobox 2)
- PRDM2 (PR/SET domain 2)
- PRPSAP2 (phosphoribosyl pyrophosphate synthetase associated protein 2)
- PSEN1 (presenilin 1)
- PTMA (prothymosin alpha)
- PTPN22 (protein tyrosine phosphatase non-receptor type 22)
- PTPRC (protein tyrosine phosphatase receptor type C)
- RASGRP2 (RAS guanyl releasing protein 2)
- RBPMS (RNA binding protein, mRNA processing factor)
- SOS2 (SOS Ras/Rho guanine nucleotide exchange factor 2)
- SPIDR (scaffold protein involved in DNA repair)
- SYNRG (synergin gamma)
- TBC1D1 (TBC1 domain family member 1)
- TCF3 (transcription factor 3)
- TEFM (transcription elongation factor, mitochondrial)
- TMED10 (transmembrane p24 trafficking protein 10)
- TNFRSF25 (TNF receptor superfamily member 25)
- TOX4 (TOX high mobility group box family member 4)
- UBAP2L (ubiquitin associated protein 2 like)
- ULK2 (unc-51 like autophagy activating kinase 2)
- XK (X-linked Kx blood group antigen, Kell and VPS13A binding protein)
- ZNF362 (zinc finger protein 362)
- ZNF839 (zinc finger protein 839)
- ZNRF4 (zinc and ring finger 4)
- ZP2 (zona pellucida glycoprotein 2)
- ZZEF1 (zinc finger ZZ-type and EF-hand domain containing 1)
- ZZZ3 (zinc finger ZZ-type containing 3)

Down-regulated or lower (95):
- ZMYM2 (zinc finger MYM-type containing 2)
- JMJD6 (jumonji domain containing 6, arginine demethylase and lysine hydroxylase)
- AKAP13 (A-kinase anchoring protein 13)
- FOXF1 (forkhead box F1)
- SPPL2B (signal peptide peptidase like 2B)
- CBR3 (carbonyl reductase 3)
- ERC2 (ELKS/RAB6-interacting/CAST family member 2)
- ADAM22 (ADAM metallopeptidase domain 22)
- ACYP2 (acylphosphatase 2)
- CRY2 (cryptochrome circadian regulator 2)
- RAB3GAP1 (RAB3 GTPase activating protein catalytic subunit 1)
- IKBKE (inhibitor of nuclear factor kappa B kinase subunit epsilon)
- MAMLD1 (mastermind like domain containing 1)
- FLOT1 (flotillin 1)
- BHMT2 (betaine--homocysteine S-methyltransferase 2)
- FAM13A (family with sequence similarity 13 member A)
- FXR2 (FMR1 autosomal homolog 2)
- SLC22A1 (solute carrier family 22 member 1)
- CLCN7 (Cl-/H+ antiporter 7)
- ZWINT (ZW10 interacting kinetochore protein)
- CHMP6 (charged multivesicular body protein 6)
- DHRS2 (dehydrogenase/reductase 2)
- CXCL13 (C-X-C motif chemokine ligand 13)
- NFKBIE (NFKB inhibitor epsilon)
- PLXNA1 (plexin A1)
- ATRN (attractin)
- COL9A2 (collagen type IX alpha 2 chain)
- DIAPH1 (diaphanous related formin 1)
- FBXW12 (F-box and WD repeat domain containing 12)
- SSTR3 (somatostatin receptor 3)
- HLA-DRA (major histocompatibility complex, class II, DR alpha)
- ZWILCH (zwilch kinetochore protein)
- CYP2C9 (cytochrome P450 family 2 subfamily C member 9)
- SEC22B (SEC22 homolog B, vesicle trafficking protein)
- CYP4B1 (cytochrome P450 family 4 subfamily B member 1)
- CROCC (ciliary rootlet coiled-coil, rootletin)
- ADCY2 (adenylate cyclase 2)
- CEBPB (CCAAT enhancer binding protein beta)
- SIKE1 (suppressor of IKBKE 1)
- PRB1 (proline rich protein BstNI subfamily 1)
- ALOX5AP (arachidonate 5-lipoxygenase activating protein)
- ASB1 (ankyrin repeat and SOCS box containing 1)
- FBP2 (fructose-bisphosphatase 2)
- PAK6 (p21 (RAC1) activated kinase 6)
- CCL18 (C-C motif chemokine ligand 18)
- COPB2 (coat protein complex I subunit beta 2)
- CIB2 (calcium and integrin binding family member 2)
- DNAJC4 (DnaJ heat shock protein family (Hsp40) member C4)
- ZNF862 (zinc finger protein 862)
- DUSP1 (dual specificity phosphatase 1)
- QTGAL (queuosine-tRNA galactosyltransferase)
- DNAH17 (dynein axonemal heavy chain 17)
- ZNHIT2 (zinc finger HIT-type containing 2)
- EXO5 (exonuclease 5)
- CRK (CRK proto-oncogene, adaptor protein)
- EVL (Enah/Vasp-like)
- CDC25A (cell division cycle 25A)
- ZXDB (zinc finger X-linked duplicated B)
- GHITM (growth hormone inducible transmembrane protein)
- LPGAT1 (lysophosphatidylglycerol acyltransferase 1)
- HEG1 (heart development protein with EGF like domains 1)
- CDC14B (cell division cycle 14B)
- ATPAF2 (ATP synthase mitochondrial F1 complex assembly factor 2)
- ELP5 (elongator acetyltransferase complex subunit 5)
- GIT2 (GIT ArfGAP 2)
- GRB10 (growth factor receptor bound protein 10)
- CRISP3 (cysteine rich secretory protein 3)
- DMP1 (dentin matrix acidic phosphoprotein 1)
- JADE2 (jade family PHD finger 2)
- ACAT1 (acetyl-CoA acetyltransferase 1)
- GGA2 (golgi associated, gamma adaptin ear containing, ARF binding protein 2)
- DNASE1L1 (deoxyribonuclease 1 like 1)
- ICAM3 (intercellular adhesion molecule 3)
- TNFRSF21 (TNF receptor superfamily member 21)
- ZXDC (ZXD family zinc finger C)
- KLHL21 (kelch like family member 21)
- STAT5B (signal transducer and activator of transcription 5B)
- HIKESHI (heat shock protein nuclear import factor hikeshi)
- ATXN7L1 (ataxin 7 like 1)
- RFPL2 (ret finger protein like 2)
- IL6 (interleukin 6)
- PUM2 (pumilio RNA binding family member 2)
- FOXJ3 (forkhead box J3)
- RPL39L (ribosomal protein L39 like)
- RPL18 (ribosomal protein L18)
- BABAM2 (BRISC and BRCA1 A complex member 2)
- CHTOP (chromatin target of PRMT1)
- CEBPE (CCAAT enhancer binding protein epsilon)
- MRPS2 (mitochondrial ribosomal protein S2)
- ANGPTL2 (angiopoietin like 2)
- ATP2C1 (ATPase secretory pathway Ca2+ transporting 1)
- IGHM (immunoglobulin heavy constant mu)
- ABLIM1 (actin binding LIM protein 1)
- ITGB3BP (integrin subunit beta 3 binding protein)
- ARSL (arylsulfatase L)

Set: CPC006 NCIH1694 6H-ag14361-25.0
